Gene list: Cortex RNA M43 Module (Ivory) PMID26900923
Species: Mus musculus
Database: Enrichr library HDSigDB Mouse 2021
Study: PMID:26900923
Set type: gene signatures collected for Huntington's disease research
Resource: https://www.hdinhd.org/

Genes (130):
Actr1b, Adra1b, Agfg2, Agpat1, Arhgef25, Atf4, Avpi1, Blvrb, Bok, C2cd2l, Calm3, Camk2b, Camkv, Cdc25b, Cdk9, Chga, Ciao3, Clec11a, Cort, Cplx1, Cplx3, Cracdl, Crip2, Ctxn1, Cxxc5,
Cyp46a1, Daglb, Dbp, Ddn, Dhrs3, Doc2a, Eno2, Extl1, Fam131a, Fam163b, Fam43a, Gba2, Gcat, Grm2, Hhatl, Hkdc1, Hpca, Hras, Ift20, Igfbp4, Itpka, Kazald1, Kcnab3, Kcnj11, Kcnj9,
Kcnk4, Kcns1, Kctd15, Kctd17, Klhdc4, Ldhd, Limd2, Ltk, Ly6e, Mboat7, Mlf2, Mpped1, Mrm1, Mvd, Nagpa, Napa, Naprt, Nat8l, Necab3, Npy, Nrgn, Nrn1l, Nudt3, Pak6, Pfkl,
Pfkm, Pgap3, Phyhip, Pianp, Pin1rt1, Pkig, Pld3, Plekha4, Plekho1, Plxdc1, Plxnd1, Pnkd, Porcn, Ppp1r1a, Prelid3a, Prrg2, Prrt2, Ptms, Pvalb, Raly, Rapgefl1, Rbfox3, Rgs11, Rgs14, Rmnd5b,
Rnd2, Rspo1, Scarf1, Scn1b, Shisa4, Sigmar1, Slc17a7, Slc27a3, Slc30a3, Slc7a4, Spout1, Sstr3, St3gal3, Stard10, Stmn4, Suds3, Svop, Tcf19, Them6, Thpo, Tmem25, Tmem38a, Ube2ql1, Usp2, Vps52,
Vwa1, Wnt7b, Wsb2, Zfand2b, Zfyve28
